BRD-K56343971_vemurafenib_HEPG2_24_h_3.33_um
Homo sapiens, Harmonizome dataset LINCS L1000 CMAP Signatures of Differentially Expressed Genes for Small Molecules

Set type: small molecule perturbation
Association: gene-small molecule associations by differential expression of gene following small molecule perturbation
Measurement: gene expression by L1000 assay

Increased expression (62):
- 1060P11.3
- ABAT (4-aminobutyrate aminotransferase)
- ACKR3 (atypical chemokine receptor 3)
- ACP5 (acid phosphatase 5, tartrate resistant)
- ADGRG6 (adhesion G protein-coupled receptor G6)
- AKR1C1 (aldo-keto reductase family 1 member C1)
- AQP3 (aquaporin 3 (Gill blood group))
- ARHGAP29 (Rho GTPase activating protein 29)
- ASNS (asparagine synthetase (glutamine-hydrolyzing))
- BCHE (butyrylcholinesterase)
- CCL5 (C-C motif chemokine ligand 5)
- CD8A (CD8 subunit alpha)
- CD9 (CD9 molecule)
- CDC42BPA (CDC42 binding protein kinase alpha)
- CTSH (cathepsin H)
- DDAH1 (dimethylarginine dimethylaminohydrolase 1)
- DDIT4 (DNA damage inducible transcript 4)
- DNAJC12 (DnaJ heat shock protein family (Hsp40) member C12)
- DUSP6 (dual specificity phosphatase 6)
- EIF4EBP1 (eukaryotic translation initiation factor 4E binding protein 1)
- ENPP1 (ectonucleotide pyrophosphatase/phosphodiesterase 1)
- FBP1 (fructose-bisphosphatase 1)
- FOLR1 (folate receptor alpha)
- GAGE3
- GZMA (granzyme A)
- GZMB (granzyme B)
- GZMH (granzyme H)
- IFI27 (interferon alpha inducible protein 27)
- IGHM (immunoglobulin heavy constant mu)
- KRT13 (keratin 13)
- KRT23 (keratin 23)
- KRT4 (keratin 4)
- KRT7 (keratin 7)
- MAGEA3 (MAGE family member A3)
- MAGEA6 (MAGE family member A6)
- MARCKS (myristoylated alanine rich protein kinase C substrate)
- MAST4 (microtubule associated serine/threonine kinase family member 4)
- MGLL (monoglyceride lipase)
- MLPH (melanophilin)
- MME (membrane metalloendopeptidase)
- MTHFD2 (methylenetetrahydrofolate dehydrogenase (NADP+ dependent) 2, methenyltetrahydrofolate cyclohydrolase)
- NPL (N-acetylneuraminate pyruvate lyase)
- NQO1 (NAD(P)H quinone dehydrogenase 1)
- PCK2 (phosphoenolpyruvate carboxykinase 2, mitochondrial)
- PHGDH (phosphoglycerate dehydrogenase)
- PTER (phosphotriesterase related)
- RABGAP1L (RAB GTPase activating protein 1 like)
- RBP4 (retinol binding protein 4)
- S100P (S100 calcium binding protein P)
- SCNN1A (sodium channel epithelial 1 subunit alpha)
- SDC4 (syndecan 4)
- SELENOP (selenoprotein P)
- SERPINA1 (serpin family A member 1)
- SLAMF7 (SLAM family member 7)
- SRC (SRC proto-oncogene, non-receptor tyrosine kinase)
- SRRM2 (serine/arginine repetitive matrix 2)
- TF (transferrin)
- THBS1 (thrombospondin 1)
- TNPO1 (transportin 1)
- TRA2A (transformer 2 alpha homolog)
- UGT2B28 (UDP glucuronosyltransferase family 2 member B28)
- VNN1 (vanin 1)

Decreased expression (30):
ADD3 BEX1 CA12 CD24 CDC20 CRK CXCL8 E2F2 EMP3 FABP7 IDI1 KCNJ2 LAMP5 LMO2 MSX1 NR3C1 PDLIM5 PPID PRPF4 PSPH RBM3 RSL1D1 S100A10 SFRP1 TFAP2B
TNFSF10 TPSAB1 TPSB2 TRIB3 ZNF430
